# Lipoic acid_CFPAC-1

Organism: Homo sapiens
Source: Harmonizome dataset Tahoe Therapeutics Tahoe 100M Perturbation Atlas
Set type: drug perturbation
Association: gene-drug perturbation associations by differential expression of gene following drug perturbation
Measurement: gene expression by RNA-seq

Lipoic acid perturbation in CFPAC-1 cell line (Tahoe Therapeutics)

Increased expression (100):
IGFBP3, FTH1, SAMD4A, DTNA, GRB10, GBE1, ANKRD11, CAMK1D, STC2, SERPINA1, RIMKLB, APLP2, PPARD, VEGFA, CEMIP, TANC2, TTC3, P4HB, BACE2, ADAM28, RBCK1, LAMB3, TGM2, RAD51B, SGMS2,
GOLGB1, SLC2A1, OPTN, SLCO4A1, HIVEP2, ESYT2, SRP54, GFPT1, NDRG1, HM13, GCLC, NALF1, TINAGL1, KIAA1217, SEL1L, EPAS1, ERN1, EGLN3, TNFRSF6B, LCN2, BAG6, FAT1, NRG1, SEC24D, PFKFB4,
ZSWIM6, DOCK5, LAMA5, TIMP2, PER2, ZMIZ1, CMIP, SUPT3H, NAV2, RNF149, PPP2R2C, HUWE1, ANXA1, COPA, ABL2, CD68, SEC23A, MCL1, ZFYVE28, CSGALNACT1, LRRC49, KANSL1, NGLY1, NFE2L1, MMAB,
CLDN4, ZNF185, STT3A, RARA, HIP1, LOXL2, ATP2C2, C3, SPSB1, ANO10, EIF2AK3, PHLDB2, FRY, ZNRF1, NCOR2, GPCPD1, C1D, KIRREL1, PGM3, LINGO2, HKDC1, KIAA1671, ST3GAL1, SLC2A13, CFB

Decreased expression (100):
- MT2A (metallothionein 2A)
- ERO1A (endoplasmic reticulum oxidoreductase 1 alpha)
- PTMA (prothymosin alpha)
- GAPDH (glyceraldehyde-3-phosphate dehydrogenase)
- TMSB4X (thymosin beta 4 X-linked)
- MMP7 (matrix metallopeptidase 7)
- EIF1 (eukaryotic translation initiation factor 1)
- ITGB1 (integrin subunit beta 1)
- ATP1B1 (ATPase Na+/K+ transporting subunit beta 1)
- LAMC2 (laminin subunit gamma 2)
- HIF1A (hypoxia inducible factor 1 subunit alpha)
- B2M (beta-2-microglobulin)
- ARHGAP26 (Rho GTPase activating protein 26)
- SYNE2 (spectrin repeat containing nuclear envelope protein 2)
- RPL19 (ribosomal protein L19)
- CD2AP (CD2 associated protein)
- PGK1 (phosphoglycerate kinase 1)
- ASPH (aspartate beta-hydroxylase)
- TMSB10 (thymosin beta 10)
- YWHAZ (tyrosine 3-monooxygenase/tryptophan 5-monooxygenase activation protein zeta)
- NPM1 (nucleophosmin 1)
- VCL (vinculin)
- DCBLD2 (discoidin, CUB and LCCL domain containing 2)
- HLA-B (major histocompatibility complex, class I, B)
- MT1X (metallothionein 1X)
- CTNND1 (catenin delta 1)
- HSP90AB1 (heat shock protein 90 alpha family class B member 1)
- SEMA3A (semaphorin 3A)
- ARHGAP5 (Rho GTPase activating protein 5)
- DST (dystonin)
- TPT1 (tumor protein, translationally-controlled 1)
- AHNAK (AHNAK nucleoprotein)
- ACTG1 (actin gamma 1)
- AKAP13 (A-kinase anchoring protein 13)
- TM4SF1 (transmembrane 4 L six family member 1)
- SLC38A1 (solute carrier family 38 member 1)
- CALM2 (calmodulin 2)
- STRN3 (striatin 3)
- UBC (ubiquitin C)
- STAT1 (signal transducer and activator of transcription 1)
- TRIO (trio Rho guanine nucleotide exchange factor)
- RPL23 (ribosomal protein L23)
- APP (amyloid beta precursor protein)
- RPS2 (ribosomal protein S2)
- ALCAM (activated leukocyte cell adhesion molecule)
- PLAU (plasminogen activator, urokinase)
- RPS8 (ribosomal protein S8)
- NPEPPS (aminopeptidase puromycin sensitive)
- RPS6 (ribosomal protein S6)
- EHBP1 (EH domain binding protein 1)
- TOP2A (DNA topoisomerase II alpha)
- PLAUR (plasminogen activator, urokinase receptor)
- NUCKS1 (nuclear casein kinase and cyclin dependent kinase substrate 1)
- TPM1 (tropomyosin 1)
- RPS24 (ribosomal protein S24)
- RPS3 (ribosomal protein S3)
- RTN4 (reticulon 4)
- PARP14 (poly(ADP-ribose) polymerase family member 14)
- RPL11 (ribosomal protein L11)
- ARL6IP1 (ARL6 interacting reticulophagy regulator 1)
- DSG2 (desmoglein 2)
- SPATS2L (spermatogenesis associated serine rich 2 like)
- MYOF (myoferlin)
- COXFA4L3 (cytochrome c oxidase associated subunit FA4L3)
- ANXA2 (annexin A2)
- NFAT5 (nuclear factor of activated T cells 5)
- EPCAM (epithelial cell adhesion molecule)
- MYH9 (myosin heavy chain 9)
- SCD (stearoyl-CoA desaturase)
- ITPRID2 (ITPR interacting domain containing 2)
- NAMPT (nicotinamide phosphoribosyltransferase)
- PDLIM5 (PDZ and LIM domain 5)
- MACC1 (MET transcriptional regulator MACC1)
- RPLP1 (ribosomal protein lateral stalk subunit P1)
- ITGA6 (integrin subunit alpha 6)
- POTEF (POTE ankyrin domain family member F)
- SPTBN1 (spectrin beta, non-erythrocytic 1)
- BMPR2 (bone morphogenetic protein receptor type 2)
- RPS21 (ribosomal protein S21)
- RPS12 (ribosomal protein S12)
- IFIT3 (interferon induced protein with tetratricopeptide repeats 3)
- IER3 (immediate early response 3)
- VIM (vimentin)
- LAMA4 (laminin subunit alpha 4)
- UBE2H (ubiquitin conjugating enzyme E2 H)
- LAMB1 (laminin subunit beta 1)
- HNRNPA2B1 (heterogeneous nuclear ribonucleoprotein A2/B1)
- PCDH7 (protocadherin 7)
- EREG (epiregulin)
- RPS29 (ribosomal protein S29)
- RPL9 (ribosomal protein L9)
- RPL37A (ribosomal protein L37a)
- ZC3HAV1 (zinc finger CCCH-type containing, antiviral 1)
- EIF2AK2 (eukaryotic translation initiation factor 2 alpha kinase 2)
- MKI67 (marker of proliferation Ki-67)
- ACTN4 (actinin alpha 4)
- MBNL1 (muscleblind like splicing regulator 1)
- INPP4B (inositol polyphosphate-4-phosphatase type II B)
- TFPI (tissue factor pathway inhibitor)
- CXCL8 (C-X-C motif chemokine ligand 8)
